Screen: Regulators of autophagy in the absence of FIP200 in H4
Species: Homo sapiens
Database: BioGRID ORCS
Description: targeted mini-pool screen for genes whose depletion results in increased p62 levels as determined by GFP-tag and FACS sorting in a FIP200 knock-out background
Cells: H4 (Glioma Cell Line)
Setup: Timecourse, 7 Days
Phenotype: protein/peptide accumulation
Library: CRISPRn Minipool (Murphy, 2017) (CRISPRn, knockout, Cas9)
Format: Pool, phenotype screen
Genes scored: 1120
Analysis: DESeq2
Hit criterion: Score.1 (Log2) > 1.0
Study: Goodwin JM (2017), PMID 28877469

Hits (87):
- LAMTOR1 (late endosomal/lysosomal adaptor, MAPK and MTOR activator 1): Log2 4.33
- LAMTOR3 (late endosomal/lysosomal adaptor, MAPK and MTOR activator 3): Log2 4.16
- LAMTOR2 (late endosomal/lysosomal adaptor, MAPK and MTOR activator 2): Log2 4.07
- VPS18 (VPS18 core subunit of CORVET and HOPS complexes): Log2 3.93
- NPC1 (NPC intracellular cholesterol transporter 1): Log2 3.12
- VPS33A (VPS33A core subunit of CORVET and HOPS complexes): Log2 2.29
- VPS16 (VPS16 core subunit of CORVET and HOPS complexes): Log2 2.22
- KEAP1 (kelch like ECH associated protein 1): Log2 2.55
- NAA20 (N-alpha-acetyltransferase 20, NatB catalytic subunit): Log2 2.53
- TAF3 (TATA-box binding protein associated factor 3): Log2 2.5
- HDAC3 (histone deacetylase 3): Log2 2.37
- VPS39 (VPS39 subunit of HOPS complex): Log2 2.36
- TAF6 (TATA-box binding protein associated factor 6): Log2 2.34
- CNOT1 (CCR4-NOT transcription complex subunit 1): Log2 2.34
- NAA25 (N-alpha-acetyltransferase 25, NatB auxiliary subunit): Log2 2.28
- VPS35 (VPS35 retromer complex component): Log2 2.21
- VPS41 (VPS41 subunit of HOPS complex): Log2 2.16
- SLC39A14 (solute carrier family 39 member 14): Log2 2.07
- VPS11 (VPS11 core subunit of CORVET and HOPS complexes): Log2 2.05
- YJU2B (YJU2 splicing factor homolog B): Log2 1.16
- HNRNPM (heterogeneous nuclear ribonucleoprotein M): Log2 1.95
- MRGBP (MRG domain binding protein): Log2 1.92
- TMED10 (transmembrane p24 trafficking protein 10): Log2 1.89
- RRAGA (Ras related GTP binding A): Log2 1.89
- BRD4 (bromodomain containing 4): Log2 1.88
- NAA30 (N-alpha-acetyltransferase 30, NatC catalytic subunit): Log2 1.88
- ACTR6 (actin related protein 6): Log2 1.86
- ANKRD11 (ankyrin repeat domain 11): Log2 1.82
- WDR5 (WD repeat domain 5): Log2 1.04
- CNOT10 (CCR4-NOT transcription complex subunit 10): Log2 1.67
- RBM10 (RNA binding motif protein 10): Log2 1.63
- PIK3C3 (phosphatidylinositol 3-kinase catalytic subunit type 3): Log2 1.6
- ING3 (inhibitor of growth family member 3): Log2 1.58
- TSC1 (TSC complex subunit 1): Log2 1.57
- KHSRP (KH-type splicing regulatory protein): Log2 1.54
- UHRF1 (ubiquitin like with PHD and ring finger domains 1): Log2 1.53
- VPS29 (VPS29 retromer complex component): Log2 1.52
- EWSR1 (EWS RNA binding protein 1): Log2 1.51
- OPTN (optineurin): Log2 1.5
- PGK1 (phosphoglycerate kinase 1): Log2 1.37
- ENO1 (enolase 1): Log2 1.49
- TAF4 (TATA-box binding protein associated factor 4): Log2 1.47
- BECN1 (beclin 1): Log2 1.45
- TIPRL (TOR signaling pathway regulator): Log2 1.45
- RAB1A (RAB1A, member RAS oncogene family): Log2 1.42
- KANSL1 (KAT8 regulatory NSL complex subunit 1): Log2 1.41
- FUBP1 (far upstream element binding protein 1): Log2 1.4
- VPS72 (vacuolar protein sorting 72 homolog): Log2 1.38
- NAA35 (N-alpha-acetyltransferase 35, NatC auxiliary subunit): Log2 1.36
- PRMT5 (protein arginine methyltransferase 5): Log2 1.35
- ATMIN (ATM interactor): Log2 1.34
- CLASRP (CLK4 associating serine/arginine rich protein): Log2 1.33
- SRRD (SRR1 domain containing): Log2 1.31
- TSC2 (TSC complex subunit 2): Log2 1.3
- TRAPPC2L (trafficking protein particle complex subunit 2L): Log2 1.17
- WIPI2 (WD repeat domain, phosphoinositide interacting 2): Log2 1.27
- ATP6V1G1 (ATPase H+ transporting V1 subunit G1): Log2 1.27
- SMG6 (SMG6 nonsense mediated mRNA decay factor): Log2 1.26
- H2BC13 (H2B clustered histone 13): Log2 1.23
- KCMF1 (potassium channel modulatory factor 1): Log2 1.23
- TNPO1 (transportin 1): Log2 1.23
- ATG9A (autophagy related 9A): Log2 1.22
- H2BC12 (H2B clustered histone 12): Log2 1.2
- PTPA (protein phosphatase 2 phosphatase activator): Log2 1.12
- SOD1 (superoxide dismutase 1): Log2 1.18
- PIK3R4 (phosphoinositide-3-kinase regulatory subunit 4): Log2 1.08
- GTF3A (general transcription factor IIIA): Log2 1.16
- PPIL2 (peptidylprolyl isomerase like 2): Log2 1.16
- PRPF38B (pre-mRNA processing factor 38B): Log2 1.16
- SYVN1 (synoviolin 1): Log2 1.15
- BRD2 (bromodomain containing 2): Log2 1.14
- SKIC8 (SKI8 subunit of superkiller complex): Log2 1.13
- ALDOA (aldolase, fructose-bisphosphate A): Log2 1.13
- BRD8 (bromodomain containing 8): Log2 1.13
- ARF1 (ARF GTPase 1): Log2 1.12
- WAPL (WAPL cohesin release factor): Log2 1.11
- TXN (thioredoxin): Log2 1.11
- SF1 (splicing factor 1): Log2 1.11
- LSM11 (LSM11, U7 small nuclear RNA associated): Log2 1.1
- CUL3 (cullin 3): Log2 1.09
- ZZZ3 (zinc finger ZZ-type containing 3): Log2 1.09
- PCBP2 (poly(rC) binding protein 2): Log2 1.07
- CRCP (CGRP receptor component): Log2 1.05
- SSU72 (SSU72 homolog, RNA polymerase II CTD phosphatase): Log2 1.04
- ATG14 (autophagy related 14): Log2 1.04
- YEATS4 (YEATS domain containing 4): Log2 1.03
- ATG5 (autophagy related 5): Log2 1.02
